Organism: Homo sapiens
Source: Enrichr library RNAseq Automatic GEO Signatures Human
Set type: genes differentially expressed between conditions of a GEO RNA-seq study

Up-regulated or higher (250):
ABCA6, ABCA8, ABCC13, ABCG2, ABI3BP, ACACB, ADCY5, ADGRB3, ADH1B, ADHFE1, ADIRF, ADRA1A, AKAP19, AKAP9, ANGPTL1, ANK2, ANKS1B, ANO10, ANO7, ARHGAP20, ARHGEF9, ASB2, ATOSA, ATP1A2, BBIP1,
BCHE, BCL2, BEST4, BLTP1, BMP3, BTNL8, C16orf89, C1orf115, C5orf63, C7, CA7, CADM2, CADM3, CAMK2D, CBX7, CCDC68, CCDC69, CCL15-CCL14, CCN5, CD36, CDC14A, CDH19, CDKL1, CFD, CHGA,
CHP2, CILP, CITED2, CLEC3B, CNNM2, CP, CPEB3, CRACD, CRYBA2, CXCL12, CYP4F12, CYP4F24P, DCHS2, DCLK1, DHRS11, DMXL1, DPF3, DPT, EFNA5, EIF4E3, EMILIN3, ENTPD5, ETFDH, FGL2, FHL1,
FRMD3, FXYD1, GAB1, GCG, GCNT2, GCOM1, GDPD2, GFRA1, GFRA2, GLP2R, GNG7, GNRH1, GPX3, GRAMD2B, GREM2, GRIK3, GSTM2, GSTM5, GUCA2A, GUCA2B, HHLA2, HMGCLL1, HNRNPA1P17, HPGD, HTR4,
IGSF10, IGSF11, IL11RA, INTS6L, ITM2A, KAT2B, KCNN3, KCTD9, LARGE1, LGI1, LGI4, LIFR, LILRB5, LPAR1, LRRC7, LRRN2, LTBP4, LYVE1, MAL, MAMDC2, MARCHF8, MATN2, MIDEAS, MIER1, MOB3B,
MOGAT2, MPZ, MT1G, MT1H, MUSK, MYH15, MYO1A, MYOC, MYOT, MYZAP, NAP1L2, NCKAP5, NEUROD1, NEXMIF, NLGN1, NOL4, NOVA1, NR3C2, NRXN1, OSBPL7, OSR1, OTOP2, PCOLCE2, PCSK2, PDCD4,
PDK4, PGGT1B, PGM5, PHLPP2, PI16, PKHD1L1, PKIB, PLCD1, PLCL2, PLP1, PNPLA7, PPARGC1B, PPP2R3A, PRELID2, PRIMA1, PRKG2, PTCHD1, PTGDR2, PYY, RCAN2, RDH5, RERGL, RMDN2, RNF138P1, RNF152,
RP11-402J7.2, RP11-452D12.1, RP11-96C23.11, RPL17P11, RPL24P8, RSPO2, RUNDC3B, RXRG, SCARA3, SCGN, SCIN, SCN7A, SEMA3D, SEMA3E, SEMA6A, SEMA6D, SETBP1, SFRP1, SH2D7, SLC17A4, SLC17A8, SLC22A5, SLC25A34, SLC30A10, SLC36A1,
SLC51B, SLIT3, SMAD4, SMPDL3A, SORCS1, SOX10, SPIB, SPOCK3, SRPX, SSBP2, SST, STIM1, STOX2, SULT1A2, SYNE3, SYNGR1, SYP, TCF21, TDP2, TENM1, TESK2, TLR3, TMEM100, TMEM131, TMEM236,
TMEM253, TMIGD1, TNXB, TPH1, TRANK1, TRHDE, TRIM3, TUBAL3, UGT1A10, UGT1A13P, UGT1A3, UGT1A4, UGT1A5, UGT1A7, UGT1A9, UGT2A3, VEGFD, VIPR1, VSTM2A, WDR17, WDR7, WSCD1, XKR4, ZBTB16, ZZEF1

Down-regulated or lower (250):
ABCB6, ACAN, ADAM12, ADAMTS12, ADAMTS2, AGRN, AGTRAP, AJUBA, ALKAL1, AMPD2, ANLN, ANOS1, APLN, ARFGAP1, ARID3A, ATAD3A, ATAD3B, ATP11A, AUNIP, B3GALT6, BACE2, BGN, BIRC5, BMAL2, CAD,
CBFB, CBLIF, CBX2, CBX3, CBX8, CCDC34, CCN4, CCNI2, CCR8, CCT3, CCT6A, CDC20, CDC25B, CDC6, CDH3, CDK2, CDK4, CEBPB, CEMIP, CENPA, CENPF, CEP55, CFAP157, CHI3L1, CHPF,
CHTF18, CIMIP2C, CKS2, CLDN1, CNN2, COL11A1, COL12A1, COL18A1, COL1A1, COL1A2, COL4A1, COL5A1, COL5A2, COL7A1, COL8A1, COLGALT1, CPNE7, CPXM1, CST1, CTHRC1, CXCL1, CXCL10, CXCL11, CXCL3, CXCL6,
CYP27B1, DCUN1D5, DDIAS, DDX21, DHX34, DPY19L1, DUSP14, DUSP4, DYNC2I2, E2F1, ECE2, ECT2, EGFL6, EIF3B, ELFN1, ENC1, ENO1, ENTR1, EPOP, ESM1, ETV4, EXO1, FAP, FJX1, GARS1,
GGCT, GINS1, GNL2, GPT2, GRIN2D, GRINA, GTF2IRD1, GTPBP4, H2AC25, HAPLN3, HILPDA, HM13, HYAL2, IER5L, IFITM3, IMPDH1, INHBA, IQANK1, IQGAP3, KIAA1549, KIF14, KIF20A, KIF26B, KIF2C, KLHL17,
KPNA2, LDHB, LEMD1, LINC03040, LOXL2, LRP8, LRRC8E, MCM2, MDFI, METTL1, MFAP2, MIIP, MMP1, MMP11, MMP12, MMP14, MMP3, MMP7, MRPL17, MTHFD1L, MTHFD2, MYBBP1A, NFE2L3, NME1, NOC2L,
NOP56, NT5DC2, NTMT1, NXT1, ODF2, PAQR4, PARPBP, PCSK9, PDPN, PGF, PHLDA1, PLAU, PLEKHN1, PLOD1, PLXNA1, PMEPA1, POLD2, POLR1B, PPA1, PPM1H, PRC1, PRPF4, PRR11, PRR36, PRSS22,
PSMA7, PSRC1, PTRH1, RACGAP1, RANGAP1, RCN1, RIPK2, RRP1, RRP9, RUNX1, RUVBL1, S100A11, SALL4, SAPCD2, SBNO2, SERPINH1, SH3PXD2B, SHCBP1, SHISA2, SHMT2, SKA3, SLC11A2, SLC39A10, SLC3A2, SLC6A6,
SLC7A11, SLC7A5, SLCO4A1, SMOX, SOX4, SOX9, SP5, SPARC, SPON2, SPTBN2, SQLE, ST3GAL2, STC2, STRA6, SULF1, TBC1D16, TEAD4, TEDC2, TESC, TGFBI, THY1, TKT, TLCD3A, TMEM132A, TMEM158,
TMEM165, TNFRSF11B, TNFRSF12A, TPD52L2, TPX2, TRIB3, TRIM29, TRIP13, TROAP, TTYH3, UBE2C, UBE2S, UBFD1, URB2, VCAN, VEGFA, WARS1, WASF1P1, WDR90, WNT2, WNT5A, XPOT, ZMYND19, ZNF598, ZSWIM4

Gene set: Differentially Lncrnas Identified Seq GSE104836 1
Study: GSE104836
